Gene set: Plicamycin_HS-578T
Species: Homo sapiens
Database: Harmonizome dataset Tahoe Therapeutics Tahoe 100M Perturbation Atlas
Description: Plicamycin perturbation in HS-578T cell line (Tahoe Therapeutics)
Set type: drug perturbation
Association: gene-drug perturbation associations by differential expression of gene following drug perturbation
Measurement: gene expression by RNA-seq

Increased expression (100):
MYH9, ATP13A3, HSP90AB1, TRIO, SMAD3, CADM1, KCNMA1, KLF7, SPAG9, NPM1, APP, FNDC3B, CANX, TNIP1, PCBP2, KMT2E, UBR5, RERE, CAMTA1, DLG1, PTMA, SOD2, ERRFI1, LOXL2, ZNF292,
ELL2, UBA6, ARRDC3, NAMPT, MRTFA, MATR3, RPL3, ADAM17, RASA2, MBOAT2, OGA, SHB, VEGFA, ANKRD11, PLEC, NFE2L1, PPP2R2A, SETD5, CCNY, SPTBN1, TMF1, MIER1, RPS18, GOLGA4, PDE10A,
FMNL2, HIVEP2, CTNNA1, XPO1, PARP14, RNF145, MARCHF6, TPM3, HNRNPA1, MTSS1, PTK2, PPP6R3, ESYT2, CCNL1, PTPRJ, MSN, RYK, KIF1B, DENND5A, KDM7A, RLF, HNRNPA2B1, FXR1, GNAI3, STAT1,
KDM6A, CSF1, EEF1A1, LRRFIP2, PLEKHA4, ELF2, MYL6, PPME1, HOOK2, NRIP1, HELZ, PRELID2, USP3, KDM3A, CTNND1, JARID2, ZNF148, FAM13A, PPFIBP1, PICALM, CTNNB1, DPYSL3, SKIC3, ZFAND3, ATP2C1

Decreased expression (100):
IGFBP3, GAPDH, FN1, COL1A1, VIM, SPARC, TMSB10, COL1A2, TGFBI, HSPA5, NKAIN3, FTL, SERPINE1, IER3, NDRG1, ACTG1, MT2A, CDH13, FBN1, CALD1, TMEM158, P4HB, GLIS3, LOX, S100A9,
RPL35A, MARCKS, SEMA5A, EXT1, FTH1, HLA-B, TIMP3, TPM4, DPYD, COL6A3, RPL8, RPS8, F3, MAP1B, CD44, LIMS1, PABPC1, LGALS1, TRPS1, ASPH, ZBTB20, ADAMTS6, VCAN, COL6A1, LDHA,
LTBP1, EGR1, DCBLD2, CTSB, TM4SF1, RPL28, PSD3, TPT1, ANXA2, PFN1, CLMP, COL5A1, S100A10, COL6A2, THY1, ABI3BP, POTEF, IFI6, CNTN5, OSMR, MT1X, RRBP1, SH3BGRL3, FOXP1, SDC2,
PXDN, IFITM3, NRP1, ARL4C, S100A6, EDIL3, POSTN, P4HA2, SLC38A2, PPIB, VCL, VDAC1, CD99, CALU, LY6E, ALCAM, GOLGB1, NEK10, PLOD1, TIMP1, RPS11, TPI1, PDE3A, HSP90B1, PLOD2
